Organism: Mus musculus
Source: BioGRID ORCS
Library: CRISPRn targeted mouse library (Liu, 2020) (CRISPRn, knockout, Cas9)
Format: Pool, negative selection
Genes scored: 566
Analysis: MaGeCK
Hit criterion: Score.1 (p-Value) < 0.05 AND Score.2 (FDR) < 0.05
Study: Liu X (2020), PMID 32355287

Hits (22):
- Mad2l2 (MAD2 mitotic arrest deficient-like 2): p-Value 4.96e-06
- Rpa1 (replication protein A1): p-Value 4.96e-06
- Pcna (proliferating cell nuclear antigen): p-Value 5.46e-05
- Pole2 (polymerase (DNA directed), epsilon 2 (p59 subunit)): p-Value 7.44e-05
- Gins4 (GINS complex subunit 4): p-Value 8.44e-05
- Trrap (transformation/transcription domain-associated protein): p-Value 9.43e-05
- Ercc2 (excision repair cross-complementing rodent repair deficiency, complementation group 2): p-Value 9.43e-05
- Pold1 (polymerase (DNA directed), delta 1, catalytic subunit): p-Value 0.000144
- Pola1 (polymerase (DNA directed), alpha 1): p-Value 0.000194
- Hmgb1 (high mobility group box 1): p-Value 0.000243
- Chek1 (checkpoint kinase 1): p-Value 0.000362
- Thoc1 (THO complex 1): p-Value 0.000382
- Lars1 (leucyl-tRNA synthetase 1): p-Value 0.000452
- Pagr1a (PAXIP1 associated glutamate rich protein 1A): p-Value 0.000471
- Smc1a (structural maintenance of chromosomes 1A): p-Value 0.000551
- Prpf19 (pre-mRNA processing factor 19): p-Value 0.00066
- LTO1 (ABCE maturation factor): p-Value 0.00073
- Paxip1 (PAX interacting (with transcription-activation domain) protein 1): p-Value 0.000779
- Tfrc (transferrin receptor): p-Value 0.000819
- Trip13 (thyroid hormone receptor interactor 13): p-Value 0.000829
- Mrpl38 (mitochondrial ribosomal protein L38): p-Value 0.000968
- Polg2 (polymerase (DNA directed), gamma 2, accessory subunit): p-Value 0.00135

Screen: Decreased resistance to drug in CH12F3, SRT 1720 2.5 µM
The authors combined chemical screens using 36 DNA-damaging compounds with targeted CRISPR knockout screens focused on 414 DNA repair genes in the mouse CH12F3 lymphoma cell line.
Cells: CH12F3 (Lymphoma Cell Line)
Setup: Drug Exposure, 12 Days, SRT 1720 2.5 µM
Phenotype: response to chemicals
